RGL4
Homo sapiens, Harmonizome dataset LINCS L1000 CMAP CRISPR Knockout Consensus Signatures

ral guanine nucleotide dissociation stimulator-like 4.  (NCBI Entrez Gene Database, 266747)

Link: https://ncbi.nlm.nih.gov/gene/266747
Set type: gene perturbation
Association: gene-gene associations by differential expression of gene A following perturbation of gene B
Measurement: gene expression by L1000 assay

Increased expression (250):
NFATC3, SIRT3, CHI3L1, CLDN3, CDH1, CD9, CD52, AUTS2, SMC1A, PEG10, CIAO3, DHCR24, S100A8, MMP9, SNX7, MXRA7, CDC42EP3, ATP6V1D, VEGFA, SC5D, FIS1, NOX1, HMGB3, CHKB, SELENBP1,
GLB1L2, ESRP2, INSIG1, EIF1AX, CEMIP, SORL1, POLR2L, S100A9, CACNA2D2, PLS3, BANK1, LEFTY1, DIPK1A, PTK2B, ELN, NUDT11, BCAT2, PRKCB, SDC1, IPO13, FST, ASRGL1, PTMS, LYN, C14orf132,
MICAL2, ATP8A1, GSE1, P2RX5, CCNB2, EXPH5, FASN, SCGB2A1, DPYSL2, CD177, SRD5A1, CRABP1, GLO1, IFNAR1, NPEPL1, IL17RB, TSPAN4, PLK1, PLEKHM1, CDK14, ARG1, BEX1, TMSB15A, SLC38A1, LPCAT1,
PIMREG, CAMP, TMEM106C, CTBP2, SLC5A6, ITGAM, CEACAM7, AHSG, RUBCNL, HLA-DQA1, ACAT2, PAX5, CIT, ZBTB18, PHLDA2, COL4A3, PRUNE2, RGS4, DDAH1, DEGS1, ABHD11, DHFR, CEACAM6, LRRC15, STK39,
ATP8B1, COMP, TUBA1A, TMEM41B, SKP2, NRGN, CHAC1, JMJD6, NELL1, IFITM2, RNF43, BPI, TCTA, TCL1A, HSD17B6, NCAPD3, ALB, APMAP, ABCC4, SCD, PLCXD1, CNTNAP2, ADK, PRODH, C6,
SHB, NVL, NPIPB3, PCP4, GNG4, HTRA1, SLC35E2B, CELP, FOXJ1, NUP210, OVGP1, OPN3, BLNK, VPREB3, SOX11, C4BPA, CYP51A1, ZNF395, DNTT, GINS2, BASP1, BCL11A, IPO9, APOA2, NPM3,
MYBL1, KIF1A, PTGS2, PUDP, TIMM22, NPY, CEACAM8, ADCY1, FEN1, RAPSN, NDRG1, FOXK2, VTCN1, NKX2-1, PID1, ANKRD49, ANKRD11, SMCO4, CWH43, CLDN4, CEBPA, HMMR, NMU, ST6GAL1, XYLT1,
SMS, RRM2, FXYD2, PARM1, FXYD6, CTNND1, PTTG1, PLXNA1, HAS2, STEAP1, HMGB2, RRM1, CEP15, CBX5, DEFA4, TES, PCK1, MB, CUX2, EPB41L4B, CLDN8, ACAD8, DCT, DHCR7, HYOU1,
CLEC7A, HMGB1, NXPE4, MPST, RAD21, BUB1B, PCLO, MS4A1, DTX4, MEA1, TCL1B, MAD2L1, VAV3, NINJ2, ANXA3, YKT6, STEAP3, MRPL23, ARHGEF4, FCGR2B, MCM6, ACAN, LMO3, NNAT, C11orf71,
FDPS, S100A12, PDE4A, NARF, DENND2D, RFC3, CEP57, PYCARD, ALOX15B, ITGB7, SFTPD, ALDH5A1, TK1, ISYNA1, FARP1, TUBB4B, PDIA4, DLGAP5, ZDHHC13, CD8A, CDS1, CRMP1, CTSD, RESF1, MBL2

Decreased expression (249):
COL15A1, SSBP2, CXCL5, AQP3, AKR1B10, TCIM, KYNU, PMP22, TFF1, TFPI, CD40, RNF167, TNFSF10, MAGEA3, C1S, KRT13, TM4SF1, DUSP5, TENT5A, LMO2, MT1M, GRIA2, MT1G, MT1F, GALNT7,
QKI, IFI27, DRC9, ADAMTS5, DST, MT1X, ITPRID2, CRYAB, PLTP, FOSL2, MGP, IL6ST, RELB, LUM, PSCA, VWF, TACSTD2, AQP1, MT1H, ENPEP, RARRES1, CSRP3, COL3A1, GMDS, LOXL1,
AKR1C3, TRIM16, S100P, MSX1, RBMS1, MT2A, KRT17, CXCL8, SELE, FABP4, CASP10, TGFBR3, HSPA1A, SPRED2, TMEM100, DIO2, SERPINB2, TMEM47, S100A2, NID1, CNR1, PRAME, GCH1, TBX3, TMEM45A,
ARHGEF3, GATM, TCN1, ITGA6, IFIT1, BST2, NRCAM, CD93, HOMER1, CSTA, CPS1, MT1HL1, APOL1, HSPB8, COL5A2, MOCOS, MXRA5, ELK3, TTC28, CXCL6, ANXA10, LMCD1, COQ8A, EDN3, GPM6B,
DHRS2, KLF4, MX2, UCP2, CXCL11, CST3, SMARCA2, FNDC3B, TM4SF20, DEFB1, DNAJC12, ADIRF, GBP2, MCL1, CHEK2, HMOX1, SPARC, ZEB1, ALDH1A1, ATF3, MMP7, TIMP4, ATP2B1, PDHX, STOM,
AMDHD2, FMO1, ACTB, SORD, SRC, SLC7A11, PLXDC1, SCGB2A2, FHL2, NRN1, ANXA1, DCN, RIPK2, SIK1, HSPA2, CDH5, REG1A, COG5, PCSK5, RAB5A, LAMA2, IL15, MAGEA12, QDPR, ARHGEF6,
KRT14, PLCB1, CLU, LY6D, DPP8, PPARG, BTBD3, PARP12, SERPINB5, KRT6A, TPM2, KDM5D, RSRC2, CFH, KRT5, PHF11, NDN, PPP1R15A, SNAPC1, GNAS, HGF, PSMB4, ELF1, C1R, PBX1,
IFIT3, PDK4, ISG20, CHPT1, MYBPC1, PROCR, ERAP2, SCUBE2, CA2, MCAM, COPA, NFKB1, LYPD3, VNN1, IFI44L, EDNRB, TNFAIP2, SPRR3, MLLT11, PAX6, IFI44, IRF1, MT1E, ABHD4, MAPK6,
ADAMTS1, LASP1, ABCG2, HOXB7, CDKN1A, AOX1, GTF2H2B, ALDH1A3, AKAP8, LGALS1, CFD, OSR2, PSAP, PHLPP1, SORBS1, CREM, GJA1, JUNB, CAV2, SPART, S100B, MMP10, MMP1, HHEX, ALDH3A1,
HSP90AA1, HBB, SLC2A10, CCL8, HERC5, LAMA4, MITF, ADGRG6, STC1, ATF4, PRSS21, HLA-B, MYOT, ASPH, PDZRN3, IL32, ECPAS, CXCL10, COL1A1, RPS27L, ACYP2, CALB1, SPTBN1, TM4SF4
